Organism: Homo sapiens
Source: Enrichr library LINCS L1000 Chem Pert
Set type: genes differentially expressed after treatment with a drug or compound
Resource: https://clue.io/

Up-regulated or higher (46):
ABCG1 ABI2 ADCY9 ADRA1A AKR7A3 ALDOA AMACR ARAP2 ARHGAP35 BAIAP2 BNC2 CERS4 CHD3 CLEC1B DDIT4 DLX5 DMAC2 DSP ELK4 FER FOXC2 GABRP GNL3L HDAC6 HTR5A
IL16 KAZN KCNMA1 KDM4B KIF5C LILRA2 LOC100170939 MAT2A METTL4 NCOA3 NRP2 PAPPA2 PHAF1 RPAP1 SLC35A1 TMEM109 TSR3 TUBB6 WASHC3 ZNF329 ZNF83

Down-regulated or lower (58):
LINC00574 GLO1 ARHGAP28 P2RY14 PDE4DIP DYRK3 PRAMEF12 CADM4 DCPS AP1S2 ACOX1 ARHGEF10 B4GALT7 BRCA2 KIF14 LONRF3 CCNH BIN1 RBCK1 CCDC33 PSORS1C2 ICAM3 IGFALS PRSS23 CCDC40
CHRNA5 HERC6 ASPH DUSP3 PMEPA1 PKLR COPE STX16 CANX IDH3G COL11A2 HLA-F-AS1 PRAMEF11 PTPN12 ARHGEF18 IGF2R CLDN18 SOX11 DYRK2 ATXN2L P2RY2 PLA2G15 CEP57 ASAP3 CD164
DDB1 AP1S1 APOOL CLCA2 EID1 DCP1A NUSAP1 DCAF6

Gene list: CPC009 HEPG2 6H-BRD-K38625260-10.0
